Organism: Rattus norvegicus
Source: Enrichr library DrugMatrix
Set type: genes differentially expressed in rat or human cells and tissues after a compound
Resource: https://ntp.niehs.nih.gov/drugmatrix/

Up-regulated or higher (323):
Timm8a1, Mrps23, Tmem256, Krcc1, Nnt, Pdcd6, Plaat3, Pnrc2, Eci3, Mrpl28, Fuca1, L3hypdh, Rpl35a, Ankrd13c, Fam120a, Agxt2, Acp5, Tarbp2, Skic8, Stmn1, Dcn, Psma5, Acat1, Rps15, Bckdhb,
Tmem11, Mrpl53, Ctsf, Zfand6, Gbe1, Macrod1, Rps20, Fxyd2, Trappc5, Atg12, Gpx3, Mrpl41, Uqcc2, Etfb, Mmp14, Gnmt, Cox7b, Irf7, Gstp1, Mbl1, Hadhb, Acss2, Khk, Ctsh, Tbca,
Dph3, Dnpep, Enpep, Anxa1, Tm9sf1, Tprkb, Rps10, Cltrn, Lage3, Selenof, Inmt, Hypk, Mrpl11, B3galnt1, Ovca2, Ldhal1, Lyz2, Sdhd, Mpc1, Ncbp1, Spp1, Rbp1, Fmc1, Lypla1, Cr1l,
As3mt, Rpl29, Ltap1, Gnpnat1, Hsd17b10, Tmem223, Ndufs2, Lyplal1, Tmem14c, Mtx2, Mdh2, Hdip1, Plpbp, Chordc1, Snrnp27, Rsl1d1, Ywhae, Cyb5b, Mpst, Cops9, Mrps7, Ndufb8, Gsta2, Acsl3, Cfap20,
Eef1b2, Erap1, Arl6ip5, Exosc4, Kdelr2, Hspa5, Cct2, Acadl, Stn1, Glrx3, Txndc12, Emc3, Acaa2, Sephs2, C5h1orf174, Rnls, Urod, Nifk, Lamtor2, Pold4, Atp5mf, Gstm1, Gsta3, Bbs2, Upb1, Mrps33,
Psme1, Yipf1, Aif1, Chchd3, Tgoln2, Rps6, Ugp2, Timm10b, Cdo1, Rpsa, Tceal8, Sar1b, Umod, Arl2bp, Immt, Spcs3, Cmbl, Rps7-ps20, Hnrnpk, Tmed7, Decr1, Hspe1, Pitpnb, Washc3, Ggh,
Rnf130, Slc9a3, Naxd, Pop5, Hspa8, Luc7l2, Mrpl32, Erlin1, Hikeshi, Nudt7, Glyatl2, Cox5a, Pdcd6ip, Babam2, Atp5f1c, Fahd2a, Dnajc15, Tmem150a, Nit2, Cyp2e1, Egf, Mtarc2, Fgf9, Krt7, Clk4,
Txn1, Memo1, Fbxo22, Cope, Dpp7, Oas1k, Adtrp, Rps8, Calm2, Rab29, Rps19, Mrps30, Gclm, LOC494529, Rnaset2, Clec4a3, Rbbp7, Hmgb1, Rpl32, Eif4e, Park7, Ptcd3, Cbr4, Bri3, Coq3,
Brk1, Eif2s2, Commd6, Echdc1, Mrps35, Cept1, Timm10, Nomo1, Atp6v1f, Galnt11, Usp18, Use1, Comt, Psenen, Dnaja2, Cstb, Calml4, Akr7a3, Rnf128, Rps5, Mrpl46, Rida, Gmfg, Aadat, Rmdn1,
Dusp11, Uba2, Selenow, Ndufs6, Psma2, Prodh2, Fam107b, Slc22a12, Ubl3, Ciao2a, Pfdn5, Polr2g, Snrpel1, Son, Psma6, Vdac3, Cbs, Atraid, Kdelr1, Ahcy, Tacr1, Kmo, Tyrobp, Bola1, Rhoc,
Defb1, Clns1a, Wdr13, RGD1565157, Mgst1, Pet100, Sult1c2a, Acot13, Laptm4b, Tcp1, Serbp1, RGD1564906, Ran, Irak1, Mrpl18, Churc1, Med21, Rab5if, Tspan12, Rps17, Gucy1b2, Ndufv2, Sesn1, Uqcrh, Psmb7,
Manf, Clta, Cdc50a, Actr10, Nme2, Selenoh, Mrpl27, Gamt, C5h1orf210, Pmpca, Echdc2, Apoo, Rps3a, Brox, Bcl7c, Xylb, Polr2f, Psmb4, Bdh2, Slc7a12, Chrac1, Yrdc, Cnn3, Tfam, Trappc2,
Pgcka1, Vps25, C1galt1c1, Chpt1, Wdr1, Ciao2b, Tceal9, Cops2, Rexo2, Yipf5, Pcca, Stt3b, Spp2, Hprt1, S100a16, Gchfr, Pdcd2, Ephx2, Pacc1, Tmem50a, Rbis, Rpl13a

Down-regulated or lower (277):
Abhd14b, Acads, Acsl4, Acsm2, Acta2, Acy1, Adora3, Adprs, Adss2, Ak3, Akr1a1, Alas2, Ammecr1l, Ankrd10, Apoe, Araf, Arl1, Atp1b1, Atp1b3, Atp5f1a, Atp5f1d, Atp5mc2, Atp6ap2, Atp6v1a, Atp6v1c1,
Banf1, Brd2, Bsg, Btg2, Bzw1, C13h1orf115, C1qbp, C20h6orf136, Calm3, Canx, Cbx6, Ccdc47, Cd63, Cdc42, Ces1c, Cfl1, Chd4, Chmp5, Ciapin1, Cisd1, Clp1, Clpx, Cltc, Cmpk1, Cndp1,
Coa5, Col4a1, Col4a5, Copb2, Copz1, Cotl1, Cpt1a, Crtap, Crym, Cryz, Csde1, Ctbp1, Ctdsp1, Cxxc5, Cyb5a, Cycs, Cyp51, Dao, Dapk1, Dcxr, Ddx27, Ddx6, Degs1, Dennd5a, Depp1,
Dhrs1, Dhrs3, Dio1, Dnajc3, Dpp4, Dusp2, Dusp7, Echs1, Eif4g2, Emc6, Epcam, Erp29, Ethe1, Fahd1, Fbp1, Fmo1, Fos, Furin, G0s2, Gadd45a, Gatm, Gclc, Gdi2, Glmp, Glod5,
Glul, Gnb1, Grn, Gstt3, Haao, Hand1, Hao2, Hbs1l, Herpud1, Higd2a, Hmga2, Hnmt, Iah1, Id3, Idh3g, Igfbp5, Igsf11, Ilk, Isg20l1, Jun, Kansl2, Kgd4, Kiaa1191, Klf9, Klk1b3,
Lamp1, Lamtor1, Ldha, LOC302085, LOC685548, Lrp2, Lrpap1, Lsm10, Lypla2, Maf, Maf1, Mag, Manba, Map2k1, Map3k12, Mbd3, Med11, Mesd, Mgat3, Mgll, Micos10, Mrfap1, Mrps12, Mrps18a, Mrps25,
Mrps5, Msmo1, Mtch2, Ndel1, Ndrg1, Ndufa5, Ndufaf8, Ndufb10, Nedd4, Nherf1, Nipsnap1, Nit1, Nlgn2, Nme1, Npm1, Nptxr, Nrep, Nudt16l1, Odc1, Osgin1, Oxa1l, P4hb, Pabir1, Pah, Papss1,
Pcbp1, Pck1, Pebp1, Pecr, Pgam1, Pkig, Pklr, Plbd2, Plekha1, Plekhb2, Pllp, Pnpla2, Pnrc1, Popdc2, Ppp1cc, Ppp2ca, Ppp2r1b, Prc1, Prph, Prss8, Psma1, Psmb3, Psmd3, Psmd4, Pth2r,
Pts, Pttg1ip, Puf60, Pyroxd2, Rarres2, Retsat, RGD1561181, Rin2, Rmnd5a, Rnf10, Rnf5, Rpl10, Rpl12, Rpl23, Rpl39, Rpl6, Rps11, Rraga, RT1-Da, Rtl8a, Rybp, Samm50, Sdcbp, Sdhb, Serp1,
Sert1, Sf3b2, Slc17a5, Slc22a2, Slc22a5, Slc25a3, Slc25a4, Slc27a2, Slc38a2, Slc3a1, Slc66a2, Slc6a18, Slc7a7, Slc7a9, Smad5, Snx3, Sparc, Sptbn1, Src, Srsf5, Stat3, Stmp1, Sumo3, Sypl1, Taldo1,
Tff3, Thada, Tmem50b, Tmlhe, Tmt1a, Tnc, Tns1, Tpm4, Tprg1l, Tpt1, Trappc1, Tsc22d1, Tst, Tubb4b, Txndc15, Txnip, Uqcrc2, Usp3, Usp5, Vapb, Wbp2, Wdr83os, Wfdc2, Wls, Ypel3,
Zfp36, Zfp36l1

Set: Eucalyptol-930 mg/kg in Corn Oil-Rat-Kidney-3d
